Organism: Homo sapiens
Source: CM4AI KOLF21J CRISPRi Gene Perturbation Atlas, Harmonizome

Up-regulated genes (237):
APOBEC3G, SCNN1A, AGBL1, RNASE6, IFIT2, ADTRP, PANK4, OTP, MSMO1, ASPA, RDH16, BRD2, SHISA8, LDLRAD2, SLC22A8, UPK3B, NTNG2, RHOBTB3, LTB4R2, NPR3, C11orf96, SNAI2, PPP2R2B, SFTPD, TNFAIP3,
DHRSX, SLC7A9, BARHL1, TREML4, SPATA31G1, CLEC3A, C7orf33, NDRG1, GOLGA8M, AHSG, HAPSTR1, JAML, ZNF441, FAIM2, AGO1, ADAM2, PSPN, KCNK2, CSTA, GDF9, PAX9, LMTK1, MYOM2, LCN2, ADGRB3,
CEL, EMCN, KRT80, SMIM17, CLEC20A, FPR1, OR9H1, TMEM272, EEIG1, KLHL35, PCDH19, CPLANE2, OLFM4, NWD1, SYTL4, KHDC3L, GDF6, NPIPA8, LRTM3, TNNI3K, RNASE4, DNAAF11, RSPH4A, CCDC198, C4orf50,
ZNF835, SLC25A41, FGF23, PI4K2B, NMRK1, CELA2B, PSTPIP1, PRM2, KIAA2012, S100G, CLCNKA, PACC1, MLC1, C10orf90, TAS1R1, KCNH8, UBE2W, THTPA, NEURL3, LCN9, ASXL3, LPAR6, BHMT, FARP1, ELSPBP1,
PLGLB1, ABHD1, C17orf113, FBXW10B, TUBA3C, USH1G, NUDT17, DRD3, MRPL36, OR1A1, HEPHL1, GPR85, IL19, KLHL10, NECAB2, AKAP3, HCFC1, SMPDL3A, ADCY4, ARSH, MMAA, PCDH20, ZPLD1, ARHGEF33, HJV,
SLC2A2, ARRDC4, ATG4A, OTOA, FAM237A, LYG2, COL21A1, LRRC74B, FAM3D, REL, CCER2, APOBEC3H, SLC16A11, CHRM4, MUC17, TRIM7, PILRA, THPO, ZNF843, ANKRD53, GPR34, CABP4, STK26, ADAM12, PRB2,
UFM1, C1QTNF3, GPX3, ADAM20, GPC6, NPAS4, NT5DC4, SLC22A25, P2RY6, IL17C, CPLX4, MSANTD3, MRPL53, PXDN, ADRA1D, IQCN, ORC5, ERN2, SIGLEC7, GAD1, DPRX, TPSB2, WFDC1, NPIPB15, ARSA,
ICAM2, SEPTIN2, PRSS22, TMEM235, REN, UTP15, CHRNB2, XKR3, KCND1, DAND5, ACRBP, PCDHGA11, MPP4, KLHL15, SLC30A4, MYBPHL, ENPP4, TNFRSF19, SIAH3, SYT15B, HSF5, P2RX7, SRGAP2, ILDR2, MPEG1,
MINDY4B, TMPRSS12, DCAF6, DNAH8, NAPSA, TRH, C3orf80, TNC, ZNF573, ENTPD2, ZNF541, POM121C, ANXA1, IFT20, GOLGA8O, CSAG2, KIAA0753, KLF1, LOC122539214, LTC4S, SCN2B, ZCCHC12, C1QL2, EPN3, GOLGA6L4,
PNLIPRP2, PGA5, RASSF8, VWA7, DNAJB13, EGFLAM, SMIM43, GUCY2F, SPACDR, RNF39, FOXR1, NLRC3

Silenced gene: ZC3H18
